Set: CB-46-FO63_10uM
Species: Homo sapiens
Database: Harmonizome dataset NIBR DRUG-seq U2OS MoA Box Gene Expression Profiles
Description: Dose=10uM, 3,3'-(pyridin-3-ylmethanediyl)bis(1H-indole), MMP-8 (Neutrophil Collagenase) Inhibitors targeting MMP8 (Novartis, 2940504)
Link: https://pubchem.ncbi.nlm.nih.gov/compound/2940504
Set type: drug perturbation
Association: gene-drug perturbation associations by differential expression of gene following drug perturbation
Measurement: gene expression by RNA-seq

Increased expression (93):
RPS18, PPDPF, RPL28, OAZ1, RPL18A, EIF5AL1, TBCB, RPL37A, RHOG, RPL18, EIF4EBP1, LSM7, COX8A, PYCR1, RPS5, PHPT1, LMNA, SRMS, HGS, POLR2E, GPC1, MYDGF, RPL8, DGCR6L, MZT2B,
CIB1, LGALS1, TIMP1, PLEC, RABAC1, HCFC1R1, RPL31, HMGA1, FLOT1, RPS15, SHISA5, TRAP1, HSPB1, ADRM1, SELENOW, PRRX2, CDC20, AP2S1, MADD, GSDMD, VPS28, SSNA1, FBXW5, SEC61A1, DCXR,
NDUFA3, TPM2, KRT17, NF2, MRPL12, ATOX1, TIMM17B, HSD17B10, SNRPB, MRPL13, TAF6, METRN, S100A6, RAPGEF3, ROMO1, IMPDH1, NDUFB10, TMEM205, FTL, CCM2, PPP1R14B, PAFAH1B3, SLC3A2, COX6B1, BOP1,
MZT2A, TK1, ASPSCR1, ZMPSTE24, CCNI, SLC52A2, MYL9, BCL7C, JSRP1, VEGFB, CCT7, SLC25A6, SCAND1, LY6E, LINC02762, TAF10, GALK1, LAMTOR1

Decreased expression (160):
RAN, PGK1, TPM1, LRRC37B, RPL23, PCLAF, NPC2, RPS12, TPT1, PPP1CC, RPS3A, BEST1, ATP6AP2, GNAS, LDHB, EIF4G2, STMN1, HSPE1, JPT1, OGFRL1, NDUFAB1, PRAME, PRIM2, CTR9, DUT,
DYNLL1, TAF9, RPL11, CYCS, SPAG9, ELOVL5, RPS8, HNRNPD, STIL, EEF1A1, SRSF3, ST13, TYMS, PRKAR2B, HNRNPC, SRSF2, EID1, RPS4X, TXNDC9, DDX5, CHCHD2, CTNNA1, PHTF2, MRFAP1, RPF1,
DDX10, SLFN12, NFKBIA, RPL6, DDIAS, TUT4, TAF1D, PER3, MAGEA1, RXYLT1, GLRX2, CWC25, PTPN2, ERGIC2, RPL12, UBE2K, WASHC5, FBXO28, PSMD14, FSTL1, LSM5, RAB1A, MAGED1, VAMP7, ARL6IP1,
ATP1B1, HMGB1, COX14, COMMD1, RAP1B, NRBF2, PAPSS1, MATR3, GPN1, CCDC90B, RPL5, NDUFAF8, RBPJ, HNRNPA2B1, RB1, MAGEA3, RPL7, CCT6A, DHRS2, RPS23, USP46, MRPL18, RPS27A, PSMD7, FAM47E-STBD1,
COTL1, CUL3, RRM2, MAGEF1, RIC8B, FBXO7, BNIP2, ATP5PD, MMS19, EPM2AIP1, RCAN2, PCYOX1, EMC4, KLHDC4, SPCS2, CCT5, ZNF239, SRSF9, COX7A2L, RPL9, MAGEA4, WNT5A, CLTC, RFK, CCT4,
KTN1, MDN1, NMRK1, GTF2A2, AAGAB, SCPEP1, RHOA, SMIM20, ZNHIT3, PRDX3, CFH, RRM2B, ZMYM2, XRCC5, MPLKIP, SUMO2, BOD1L1, BZW1, OSTC, CMSS1, TLE1, AKTIP, CHD1L, SOD1, PDIA6,
CBX3, ELOVL6, INPP5D, CRLS1, PTBP3, GNB1, LRP12, VTI1B, DNMBP, SUPT20H
